# GSK3B KD HUMAN GSE35200 SAMPLE 210

Organism: Homo sapiens
Source: KEA3, kinase perturbations GEO library
Content: genes that change after a single kinase is perturbed (GEO study)

Genes (322):
ABCD3, ABCE1, ACADM, ACTB, ACTR2, ACTR3, ADI1, AGPAT5, AHCTF1, ALDH2, ANP32E, ANXA1, ANXA4, APEX1, APLP2, ARHGAP15, ARHGDIB, ASS1, ATP5F1E, ATP5ME, ATP5MF, ATP5PB, ATP5PF, ATP6V1A, ATP6V1G1,
AZU1, BAZ1A, BRD3, BTAF1, BTG1, C11orf58, CALCOCO2, CANX, CAP1, CASP8AP2, CAT, CCT3, CCT8, CDC23, CDC50A, CEBPA, CEP15, CEP170, CES1, CFD, CFL1, CHI3L1, CITED2, CLIC1, CLIC4,
CLNS1A, CMTM6, CNOT7, COL9A2, COMMD3, COPB1, COQ8A, COX7B, CRIP1, CSNK1A1, CTSG, CTSZ, CYCS, DBF4, DCAF6, DCTN6, DDX5, DECR1, DEGS1, DENND10, DHRS9, DLSTP1, DNAJC2, DNAJC9, DYNC1I2,
ECH1, EDF1, EIF2S2, EIF3H, EIF4A2, EIF4G2, EIF4G3, EIF4H, ELANE, ELAVL1, ERGIC2, ERP29, ESD, FCGR1BP, FDPS, FNTA, FTH1, FTH1P5, FTL, FUS, FUT4, GLO1, GLUD1, GLUL, GNAQ,
GNG10, GOLGA8A, GOLGA8EP, GPX1, GSK3B, GTF2B, H2AZ1, H3P16, H3P6, HDAC1, HDGF, HERC2P2, HMGN2, HMGN3, HNRNPA2B1, HNRNPDL, HNRNPH1, HNRNPK, HSD17B4, HSPA5, HSPE1, IARS2, IGF2BP2, IL17RB, IRAK1BP1,
IRF8, IRS2, ITM2B, ITPR1, KHDC4, KRCC1, LCP1, LDHA, LMNB1, LMO4, LOC399491, LOC643287, LOC645094, LOC653972, LSM6, LUC7L3, LYST, MACROH2A1, MATR3, MCM6, MFSD1, MGST3, MIF, MLEC, MNDA,
MRPL15, MRPL23, MRPL9, MS4A3, MYC, MYL12B, MYL6, NBPF11, NBPF15, NCAPG, NDUFB1, NDUFB11, NDUFC1, NDUFV2, NFE2L2, NFYC, NID1, NOTCH2NLA, NPIPA1, NPIPA2, NRDC, NUCB2, NXT2, OAT, OAZ1,
ODC1, OLA1, PABPC1, PAPOLA, PDCD4, PDIA3, PECAM1, PFDN6, PHIP, PIK3CB, PIKFYVE, PLAC8, PPIA, PPP1CC, PRDX1, PRDX6, PRICKLE4, PRPF3, PRR13, PSMA3, PSME2, PTBP1, PTEN, PTENP1, PTMA,
PTPN12, RAB13, RAB27A, RAB5IF, RAB6C, RAN, RAP1B, RBM39, RBMX, RBPJ, RFC4, RGS19, RHOA, RLF, RNASET2, RNF138, RPL14, RPL19, RPL24, RPL29, RPL30, RPL36A, RPL37, RPL6, RPLP1,
RPS15, RPS27, RPS27L, RPS8, RTCA, RUBCNL, S100A11, S100A6, SACM1L, SARAF, SATB1, SCAF11, SEL1L3, SERBP1, SERPINB2, SF3A3, SF3B1, SFPQ, SINHCAF, SKP1, SLC30A9, SLC38A1, SLC38A2, SLC39A6, SNRNP25,
SNRPE, SNRPG, SNX3, SOD1, SRGN, SRP14, SRP9, SRSF1, SRSF2, SRSF3, SSB, STK26, SUB1, SULT1A1, TAF9, TARS1, TASL, TAX1BP1, TCERG1, TDG, TDRD7, TENT5A, TEX30, TGFBI, THBD,
TIMP3, TM9SF2, TMA7, TMEM123, TMEM59, TMSB10, TMSB4X, TNKS2, TNPO3, TOP1, TOP2B, TOPBP1, TPP2, TPR, TPT1, TPTE, TRMT112, TRMT5, TSPAN3, UBA2, UBB, UBE2E1, UBE2J1, UBE2N, UBE4A,
UBL5, UGP2, UQCR11, USP47, USP9X, VAPA, VCL, VDAC3, VIM, VLDLR, WDR26, XRCC6, YBX1, YWHAB, YWHAZ, ZC3H11A, ZFP36L2, ZFR, ZMPSTE24, ZNF146, ZNF207, ZNF91
